Gene list: GLIPR1
Species: Homo sapiens
Database: Harmonizome dataset LINCS L1000 CMAP CRISPR Knockout Consensus Signatures
Link: https://ncbi.nlm.nih.gov/gene/11010
Set type: gene perturbation
Association: gene-gene associations by differential expression of gene A following perturbation of gene B
Measurement: gene expression by L1000 assay

Increased expression (250):
LTF, S100A8, S100A9, PCNA, CD14, NEBL, SPARC, RPS4Y1, ANOS1, FABP7, LYZ, GJA1, RFC5, SPARCL1, IL1RN, FHL1, CSTA, ENO2, MYBPC1, ENC1, F2R, CX3CR1, TMEM45A, DCUN1D4, STOM,
ID3, CD93, SACS, SUB1, PDLIM3, GPX3, NRN1, DIPK1A, H1-0, CDC42, KAZN, PLTP, OPHN1, CCR1, DAPK1, RAPSN, NTRK2, EPAS1, HOPX, S100A7, ADORA2B, RIN2, TCF4, ELK3, BIRC5,
ALDH3A2, ANXA6, GPX1, CP, SNRPB, SCD5, NCAM1, KRT6A, POLR2L, NFIB, CEACAM6, SPRR1B, C3, SDC2, FSTL1, PDE4B, EFEMP1, PI3, XPO7, CHI3L2, SELENOP, LST1, PTPRN2, CHST15, SRC,
ACOT9, RGS10, TMSB15A, KRT7, NME1, FCGBP, HS3ST1, VCAN, MMP7, MS4A4A, AQP4, HMG20B, RPL36, AIF1, GSTA4, NT5DC2, KRT5, RARRES1, ADCY2, TNC, CXCL14, MEF2C, PNMA2, MT1E, TIMP3,
HCLS1, ASPN, C5AR1, SLA, ACP6, SH3BGR, CUX2, RNASE2, FERMT2, CXCL5, CCN2, PADI2, LMO3, LSM4, PSD3, IDH2, SMYD3, HEY1, NOVA1, SDC1, IL33, RNASE6, LTA4H, GTPBP8, CYB561,
AKAP1, MAN1C1, RDX, PCLAF, AP1S2, SELENOW, CDH3, CRK, PER3, CHRDL1, FAM216A, PRPS1, ADAMTS5, FERMT1, VIM, ATP5MG, MCM6, SERPINB5, RAB4A, LILRA2, DUT, IMPDH2, AKAP12, ACTA2, DIO2,
PJA2, LIMCH1, RPS6KA1, CAMP, CTSH, CELF2, CHEK1, CLDN8, AGR2, LAPTM5, SLC25A6, SLC2A5, LOXL1, ALOX5AP, COL4A6, THYN1, PRDX4, CXADR, DZANK1, TBC1D8, PUF60, PER2, PRDX2, ANP32A, PRMT1,
RPS14P3, GLTP, ARID4B, CCDC85B, PUS7, FCGR2A, FAR2, YWHAE, GABRP, NR1D2, SLC15A2, FBL, TMEM230, CD302, NAMPT, SERPINB9, DHFR, RPL26L1, UBE2G2, LYPLA1, PKIA, CCNB1IP1, EEF1D, RPIA, COLEC12,
SCGB2A2, FCGRT, PIP, GNG10, TSPAN13, MLF1, GAPDH, POP5, TMEM47, HPF1, GNB2, SLC6A14, GFAP, GPR65, RTN2, PRG2, RPL29, FAM107A, RPL35, PWP1, FGR, MAFB, C1QA, GNAS, EEF1A2,
CLEC11A, TYROBP, CYBB, NDRG2, PGGHG, MRPL23, SEC14L2, SOX9, NQO2, SLC5A6, FN1, NPY, ELP1, MAGEH1, DRC9, ZNF204P, BAALC, ARHGDIB, NOP53, PPP3CB, BNIP3L, UNG, IFT57, SNX5, RHOA

Decreased expression (247):
CHAC1, MAGEA3, SPINK1, CTSA, XIC, DHRS2, DDIT3, PLA1A, BTF3P11, PAPSS2, HSPA1A, IFI27, SST, CD58, MAGEA12, HSPA2, ROBO1, SLC38A1, ASS1, BLTP2, GSTA1, TAP1, PENK, PCK1, VCAM1,
NIT1, GAS6, GATA6, HOXC10, HMOX1, MVP, GPNMB, PEG10, HOXC6, WBP11, IL7R, FAM117A, NEU1, BTG1, PLAAT3, STAT1, SLC7A8, STAT6, FADS3, ALDOB, DERA, LAMP1, AMIGO2, SNAI2, SOCS1,
LGALS4, PAEP, FBXO21, RAB5B, MAP1LC3B, LGALS8, GAB2, WT1, GADD45A, TSPAN8, WARS1, TMEM131, QPRT, HMGCS2, ADIRF, MAP7, CITED2, MGLL, CTSL, SLC38A2, XYLT1, CDIPT, S100A4, FOLR1, WNK1,
ATP10D, MBNL1, NAV3, GOLGA8A, UPP1, TRIB3, LRP4, PIGG, TGOLN2, NUPR1, KHNYN, GARS1, ASNS, HMGN3, FNDC3A, TSC22D1, COL16A1, SLC7A5, TFRC, PDGFRA, TPP1, NCSTN, SGCE, SUPV3L1, CMAS,
GALC, HOXB7, SLC20A1, GALNT3, CLN3, STX4, GBA1LP, IL1R1, PHLDA1, SERPINE2, EPS8, TNFAIP3, DSG2, CALB1, TRIM22, WFDC1, PKP2, ATP2B1, HSPA6, CDKN1A, CAV2, EGR1, PERP, MELK, ITPR3,
UBB, MAMLD1, RNF6, IFIT3, NIBAN1, ARL4A, POLG2, CFB, ARHGAP17, GATM, SLC3A1, H2BC5, UNC45A, PIGB, ANXA4, IGF2BP2, HCRT, SUSD6, H2BC12, PANX1, COL15A1, KRAS, TPD52L1, PTP4A1, GAREM1,
CHIC2, FKBP4, LSM5, MAGEA1, TIPARP, SERINC5, PPP1R15A, ALDH1A1, BCL2L2, ELF4, DNM1L, TM4SF4, ABHD3, EIF5, SERPINH1, NBPF10, RETREG2, MYBL1, ESYT1, UBE2L6, ATP6V1C1, S100A11, JUNB, UCHL1, MARCHF8,
TGIF1, GREB1, CLCN7, PAX5, CAMSAP2, NCOA2, COL2A1, TTR, ANKRD28, DUSP2, TSPYL2, MYO6, E2F2, TDO2, CDV3, CD40, FZD2, STK38, FBXL14, RRS1, VIL1, WASHC5, PPARG, IL1R2, PRRC2C,
IRF9, PDE8A, PRR14, IGF2R, CXCL9, SEC31A, PIP4K2C, HTATIP2, ALB, FGB, VPS35L, S100A10, PAGE1, RNF19B, TAC1, ELMO1, NPTX2, IFI6, MBOAT7, DEPTOR, DNAJB1, RFX5, LGALS3, SPINK4, WASHC4,
P3H2, SS18, PNMA1, SLC2A6, CD2AP, GPR137B, CXCR4, CD79A, MID1IP1, FOSB, CXCL11, HOXD1, DOCK9, SPSB1, ISG20, TSPYL5, TSPYL1, CARD10, UGT2B15, BAZ2B, VPREB3, OSBPL10
